Organism: Homo sapiens
Source: Harmonizome dataset NIBR DRUG-seq U2OS MoA Box Gene Expression Profiles
Set type: drug perturbation
Association: gene-drug perturbation associations by differential expression of gene following drug perturbation
Measurement: gene expression by RNA-seq

Increased expression (11):
- RPLP2 (ribosomal protein lateral stalk subunit P2)
- SELENOW (selenoprotein W)
- BLVRB (biliverdin reductase B)
- RHOG (ras homolog family member G)
- MCM5 (minichromosome maintenance complex component 5)
- LBHD1 (LBH domain containing 1)
- CD151 (CD151 molecule (Raph blood group))
- MYL12B (myosin light chain 12B)
- MLF2 (myeloid leukemia factor 2)
- PRAF2 (PRA1 domain family member 2)
- LY6G6F-LY6G6D (LY6G6F-LY6G6D readthrough)

Decreased expression (2):
RPL11, GLRX

Gene list: BA-60-DR11_1uM
Dose=1uM, Scd1-IN-1, SCD inhibitor targeting SCD (Novartis, 25154387)
Link: https://pubchem.ncbi.nlm.nih.gov/compound/25154387
